Lidocaine (hydrochloride)_SW 1271
Homo sapiens, Harmonizome dataset Tahoe Therapeutics Tahoe 100M Perturbation Atlas

Lidocaine (hydrochloride) perturbation in SW 1271 cell line (Tahoe Therapeutics)

Set type: drug perturbation
Association: gene-drug perturbation associations by differential expression of gene following drug perturbation
Measurement: gene expression by RNA-seq

Increased expression (100):
- LOC112694756 (uncharaterized LOC112694756)
- PALM2AKAP2 (PALM2 and AKAP2 fusion)
- SMAD3 (SMAD family member 3)
- SMYD3 (SET and MYND domain containing 3)
- MACF1 (microtubule actin crosslinking factor 1)
- HMGA2 (high mobility group AT-hook 2)
- CRIM1 (cysteine rich transmembrane BMP regulator 1)
- CD44 (CD44 molecule (IN blood group))
- HIVEP2 (HIVEP zinc finger 2)
- DST (dystonin)
- ZSWIM6 (zinc finger SWIM-type containing 6)
- PKM (pyruvate kinase M1/2)
- AHNAK (AHNAK nucleoprotein)
- SVIL (supervillin)
- MYH9 (myosin heavy chain 9)
- MAP4K4 (mitogen-activated protein kinase kinase kinase kinase 4)
- AKAP12 (A-kinase anchoring protein 12)
- PRELID2 (PRELI domain containing 2)
- FLNA (filamin A)
- TBC1D8 (TBC1 domain family member 8)
- PITPNC1 (phosphatidylinositol transfer protein cytoplasmic 1)
- PLEC (plectin)
- SLC38A2 (solute carrier family 38 member 2)
- ANO6 (anoctamin 6)
- FBXL7 (F-box and leucine rich repeat protein 7)
- ZC3HAV1 (zinc finger CCCH-type containing, antiviral 1)
- ITGA2 (integrin subunit alpha 2)
- ANKRD11 (ankyrin repeat domain 11)
- LPP (LIM domain containing preferred translocation partner in lipoma)
- ASAP2 (ArfGAP with SH3 domain, ankyrin repeat and PH domain 2)
- ERBIN (erbb2 interacting protein)
- PPFIBP1 (PPFIB scaffold protein 1)
- MCL1 (MCL1 apoptosis regulator, BCL2 family member)
- DYNC1H1 (dynein cytoplasmic 1 heavy chain 1)
- HNRNPA2B1 (heterogeneous nuclear ribonucleoprotein A2/B1)
- RAD51B (RAD51 paralog B)
- MSN (moesin)
- BCAR3 (BCAR3 adaptor protein, NSP family member)
- AHNAK2 (AHNAK nucleoprotein 2)
- PBX3 (PBX homeobox 3)
- IGF2BP3 (insulin like growth factor 2 mRNA binding protein 3)
- SH3KBP1 (SH3 domain containing kinase binding protein 1)
- INTS6 (integrator complex subunit 6)
- SPTAN1 (spectrin alpha, non-erythrocytic 1)
- ABTB2 (ankyrin repeat and BTB domain containing 2)
- PTK2 (protein tyrosine kinase 2)
- WWTR1 (WW domain containing transcription regulator 1)
- H1-4 (H1.4 linker histone, cluster member)
- ASAP1 (ArfGAP with SH3 domain, ankyrin repeat and PH domain 1)
- EFNA5 (ephrin A5)
- TRIO (trio Rho guanine nucleotide exchange factor)
- ANKRD28 (ankyrin repeat domain 28)
- BIRC3 (baculoviral IAP repeat containing 3)
- SMURF2 (SMAD specific E3 ubiquitin protein ligase 2)
- FMNL2 (formin like 2)
- ELL2 (elongation factor for RNA polymerase II 2)
- NIBAN2 (niban apoptosis regulator 2)
- TAS2R14 (taste 2 receptor member 14)
- CEP250 (centrosomal protein 250)
- PDE8A (phosphodiesterase 8A)
- EXT1 (exostosin glycosyltransferase 1)
- IFIT2 (interferon induced protein with tetratricopeptide repeats 2)
- TPI1 (triosephosphate isomerase 1)
- IL6ST (interleukin 6 cytokine family signal transducer)
- ITGB1 (integrin subunit beta 1)
- ANGPTL4 (angiopoietin like 4)
- RUNX1 (RUNX family transcription factor 1)
- UBR4 (ubiquitin protein ligase E3 component n-recognin 4)
- HSPA8 (heat shock protein family A (Hsp70) member 8)
- GLS2 (glutaminase 2)
- UTRN (utrophin)
- IRAK2 (interleukin 1 receptor associated kinase 2)
- FLNB (filamin B)
- NCOR2 (nuclear receptor corepressor 2)
- KTN1 (kinectin 1)
- AEBP2 (AE binding protein 2)
- HERC1 (HECT and RLD domain containing E3 ubiquitin protein ligase family member 1)
- PRSS23 (serine protease 23)
- CKAP5 (cytoskeleton associated protein 5)
- POTEF (POTE ankyrin domain family member F)
- PMEPA1 (prostate transmembrane protein, androgen induced 1)
- RABGAP1L (RAB GTPase activating protein 1 like)
- TJP1 (tight junction protein 1)
- VPS13C (vacuolar protein sorting 13 homolog C)
- NT5E (5'-nucleotidase ecto)
- EXOC4 (exocyst complex component 4)
- SPIDR (scaffold protein involved in DNA repair)
- TGM2 (transglutaminase 2)
- DLGAP4 (DLG associated protein 4)
- PRRC2B (proline rich coiled-coil 2B)
- JAK1 (Janus kinase 1)
- CNKSR3 (CNKSR family member 3)
- CTNNA1 (catenin alpha 1)
- ARIH1 (ariadne RBR E3 ubiquitin protein ligase 1)
- ACTN1 (actinin alpha 1)
- ERC2 (ELKS/RAB6-interacting/CAST family member 2)
- FARS2 (phenylalanyl-tRNA synthetase 2, mitochondrial)
- MBNL2 (muscleblind like splicing regulator 2)
- SAMD4A (sterile alpha motif domain containing 4A)
- WWOX (WW domain containing oxidoreductase)

Decreased expression (100):
GAPDH, IGFBP3, PTMA, TMSB10, VIM, HILPDA, NDRG1, IGF2, SEMA4B, SEMA3A, CANX, HSPA5, FTH1, EIF1, RPL35A, RBPJ, IER3, BTG1, ATXN1, RPL31, SEPTIN7, NAMPT, MCTP1, RPLP1, NUP58,
RPS6, KDM2A, EIF2S2, HLA-B, NLRP1, RRBP1, SGO2, HNRNPC, SERPINE2, ERO1A, TM4SF1, BASP1, RPS8, RPL34, USP15, RPL23, BSG, INSIG1, IL1RAP, RPS3, SLC25A37, ARL6IP1, ZNF292, PLOD2, PHLDA1,
RSF1, ANLN, ARPC2, WDR45B, TMEM263, PHLDB2, IRF2BP2, SLC2A3, GCC2, ANKRD37, LCORL, TMEM123, RPL12, KDM5B, NAP1L1, RPL15, MEF2A, TOMM20, STK4, RAB2A, GGNBP2, PSMA7, PYGL, SCD, GPR107,
PFN1, TTK, FTL, IFITM3, LMAN1, VPS41, CALM1, BZW1, GPC6, RAB1A, FAM3C, NGLY1, MAP1B, RSRC2, ABL1, SMC4, TTC17, PXMP2, CXCL8, NPR2, COPB1, HMGA1, SNX3, ASH1L, RPL36
